Organism: Homo sapiens
Source: Harmonizome dataset NIBR DRUG-seq U2OS MoA Box Gene Expression Profiles
Set type: drug perturbation
Association: gene-drug perturbation associations by differential expression of gene following drug perturbation
Measurement: gene expression by RNA-seq

Increased expression (42):
- UBC (ubiquitin C)
- CSNK2B (casein kinase 2 beta)
- RPS14 (ribosomal protein S14)
- ELOB (elongin B)
- MT1E (metallothionein 1E)
- COX6B1 (cytochrome c oxidase subunit 6B1)
- RPL18 (ribosomal protein L18)
- RPLP2 (ribosomal protein lateral stalk subunit P2)
- C19orf33 (chromosome 19 open reading frame 33)
- RPL38 (ribosomal protein L38)
- S100A6 (S100 calcium binding protein A6)
- MZT2B (mitotic spindle organizing protein 2B)
- LMNA (lamin A/C)
- RPS27 (ribosomal protein S27)
- RPS15 (ribosomal protein S15)
- SLC35D4 (solute carrier family 35 member D4)
- PAFAH1B3 (platelet activating factor acetylhydrolase 1b catalytic subunit 3)
- COX8A (cytochrome c oxidase subunit 8A)
- RPL28 (ribosomal protein L28)
- RPL37A (ribosomal protein L37a)
- RPLP1 (ribosomal protein lateral stalk subunit P1)
- LAMTOR4 (late endosomal/lysosomal adaptor, MAPK and MTOR activator 4)
- NDUFB7 (NADH:ubiquinone oxidoreductase subunit B7)
- MZT2A (mitotic spindle organizing protein 2A)
- ROMO1 (reactive oxygen species modulator 1)
- UBB (ubiquitin B)
- RPS19 (ribosomal protein S19)
- C12orf57 (chromosome 12 open reading frame 57)
- PTPN11 (protein tyrosine phosphatase non-receptor type 11)
- TIMM8B (translocase of inner mitochondrial membrane 8 homolog B)
- COX5B (cytochrome c oxidase subunit 5B)
- RPL13A (ribosomal protein L13a)
- RPL18A (ribosomal protein L18a)
- TSPAN4 (tetraspanin 4)
- POLR2L (RNA polymerase II, I and III subunit L)
- FAU (FAU ubiquitin like and ribosomal protein S30 fusion)
- NDUFA9 (NADH:ubiquinone oxidoreductase subunit A9)
- RPS5 (ribosomal protein S5)
- RPL35A (ribosomal protein L35a)
- TMSB10 (thymosin beta 10)
- BLVRB (biliverdin reductase B)
- SLC35E3 (solute carrier family 35 member E3)

Decreased expression (38):
CLPTM1L, PMEPA1, SERPINE1, ANXA8L1, CYFIP1, DNAJB2, COL1A1, WWC1, VANGL1, PPP6R3, VIM, SAP30L, TPM1, GADD45B, TM7SF3, MFN1, TGFBI, UBE2F, COQ10B, JPH3, SEC11A, PAICS, MAGED1, COL4A2, ESCO2,
SCCPDH, B3GNT4, TGM2, JPT1, ZNF185, NOP16, MTMR3, KRT34, SEC61A2, ZC3H7B, ARFGEF2, CMIP, FHL2

Gene set: BE-03-XC62_1uM
Dose=1uM, 1-Ter-Butyl-3-P-Tolyl-1h-Pyrazolo[3,4-D]Pyrimidin-4-Ylamine, Apoptosis Inducers;Inhibitors of Signal Transduction Pathways;Abl Kinase Inhibitors;Src Kinase Inhibitors targeting ABL1, FYN, HCK, SRC, ABL2 (Novartis, 1400)
Link: https://pubchem.ncbi.nlm.nih.gov/compound/1400
